# Prc1 Regualtion Uterine Decidualization GSE80623 1

Organism: Mus musculus
Source: Enrichr library RNAseq Automatic GEO Signatures Mouse
Set type: genes differentially expressed between conditions of a GEO RNA-seq study

Up-regulated or higher (250):
2610005L07Rik 6820431F20Rik Abat Abcb1b Abcg2 Acot11 Adamts1 Adh6b Adora2b ADSS Ahcy Alpl Amd2 Anln Anxa3 Atoh8 Atp10a Atp13a3 Atp1b1 Bfsp1 Ca12 Ca13 Ca4 Cad Capza1-ps1
Carnmt1 Cbx5 Ccl28 Cd14 Cd177 Cd55 Cdh11 Cdk6 Cdkn1c Cers4 Cert1 Cfb Cfh Chga Chl1 Clca3a1 Coch Col11a1 Cox7b Crry-ps Csf1 Cst9 Ctnnbl1 Cwc22 Cwc22rt1
Cwc22rt2 Cwc22rt4 Cwc22rt5 Cwc22rt6 Cwc22rt7 Cyba Dab2 Dact1 Dcph1 Ddn Ddx5 Degs2 Dek Dhtkd1 Dmkn Dock5 Drd4 Dynlt1b Dynlt1c Ect2 Emb Eps8l1 Erdr1x Etnk1 Ezr
Fam111a Fgf1 Fkbp14 Fkbp3 Fmo1 Fosl2 Frem1 Fst Gabra3 Gan Gbp6 Gch1 Gjb2 Gm10039 Gm10243 Gm12191 Gm14288 Gm14305 Gm14654 Gm15280 Gm15387 Gm21596 Gm2427 Gm4149 Gm4631
Gm6483 Gm8113 Gm8730 Gm9762 Gmfb Grb10 Gsr Havcr1 Hcn4 Hemk2 Hif3a Hp Hsd17b12 Hsp90aa1 Hspd1 Iffo2 Ifi202b Il11 IL1F9 Il1r1 Rif1 Insr Ipo7 Isyna1 Itga1
Itga2 Itga7 Jhy Jmjd1c Kazald1 Kcnv2 Kpna3 Laptm4b Lcn2 Lifr Lrat Ltn1 Lyve1 Magt1 Man2a1 Mdm2 Mfap3l Mfsd2a Mki67 Mme Mrpl42 mt-Atp6 mt-Co2 mt-Nd2 mt-Nd4
mt-Nd6 Mthfd2 Naa20 Ndc1 Nnat Nusap1 Olfml3 Osmr Pcsk5 Pdk4 Phb1 Pianp Pign Pkp4 Ppm1d Ppp1r14c Prkcg Pkd2 Prkg2 Prrg3 Psca Ptn Ptprg Ptx3 Rab15
Raet1d Rbbp7 Rcn1 Rnase2a Rnaseh2a Rnf19a Rpl22l1 Rpl35a-ps2 Rpl35a-ps3 Rpl35a-ps4 Rpl35a-ps6 Rps19-ps6 Rps24-ps3 Rras2 Rrp1b Ryr2 S100a9 Samd4 Sat1 Saxo6 Scube1 Sec61a2 Serpina3g Serpinb6b Serpine1
Sgms2 Spp1 Sh3bgrl Gda Slc30a2 Slc38a1 Slc39a8 Slc4a8 Slc5a6 Slc9b2 Smad6 Smc3 Sned1 Soat1 Sorbs3 Sorcs1 Sptlc2 Sumf2 Sv2c Syt13 Tac2 Tagap1 Tead1 Tescl Tfpi
Thsd4 Timp3 Tlr3 Tmem181a Tmem181b-ps Tmtc1 Top2a Trem2 Ttc39a Tubb4a Ubb-ps Uchl1 Usp1 Usp37 Usp53 Vav2 Vwce Wnt10a Wnt4 Wnt5a Wsb1 Zc2hc1a Zfp966 Zfp973 Zyg11a

Down-regulated or lower (250):
Abcc5 Abhd2 Acsbg1 Acss1 Acta1 Acta2 Actg2 Ada Adamts2 Adamts5 Aif1l Akap12 Akr1b1 Akr1b8 Aldh3a2 Ampd3 Angpt4 Ankrd33b Ankrd35 Aoc1 Aoc1l1 Aoc3 Apmap Apol7b Arhgdib
Arhgef10 Arhgef6 Arl4c Aspg Atp5mc1 Bag3 BC002163 Bok C1qtnf1 Calm4 Capza1 Ccl21a Ccl27a Ccl27al Cd276 Cd68 Cd74 Cdk18 Cdo1 Cdsn Ceacam10 Chdh Ckb Cldn1 Clmp
Cln8 Clu Cnbd2 Cnn1 Col1a1 Col3a1 Col4a1 Col5a3 Col6a1 Col6a2 Cpe Cpz Cryaa Cryab Csf1r Csrp1 Ct55 Ctla2a Ctsk Cx3cl1 Cxcl12 Cxcl14 Cyfip2 Cyp11a1 Dbi
Dcn Derl3 Des Dmpk Dpt Dysf Ear6 Edem2 Ehd3 Lbp Eif4ebp1 Emp2 Enpp5 Nbl1 Ergic1 Ern1 Errfi1 Erv3 Fam117a Fbln2 Fbxo32 Fgfr1 Foxo4 Ftl1 Gadd45g
Gdpd2 Gm6166 Gm6644 Gm7353 Gm7666 Gm9847 Gpnmb Gpx3 Grm4 Gsn H2-D1 Hba-a1 Hbb-bs Hbb-bt Hephl1 Hmcn2 Hs1bp3 Hspb7 Hspg2 Htra1 Htra3 Inhbb Ipmk Irag1 Islr
Itgb5 Itpk1 Itpkc Jaml Jcad Jph2 Kash5 Kcnn4 Klk1 Klk10 Klk7 Large1 Lgmn Lhfpl2 Limk1 Lipg Lmod1 Lpin3 Ltbp4 Map7d2 Masp1 Mest Mettl17 Mfap4 Mgll
Mid1 Miga1 Mknk2 Mpzl3 Mrgprf Mrgprg Mt1 Psap Mtss2 Mustn1 Mxd4 Mxra8 Myh11 Myl9 Mylk Napsa Natd1 Ndrg1 Ngfr Pakap Pam Papss2 Pbxip1 Pcp4 Pdxk
Ggt1 Pgm5 Pkd2l1 Pla2g4f Plac8 Plekho1 Plekho2 Plpp3 Porcn Ppihl Ppp1r12b Ppp1r16b Prelp Prex1 Prl2c3 Procr Prps2 Prss28 Prune2 Psg22 Pxdn Rab11fip1 Rab3gap2 Rarres2 Rimklb
Ripor3 RP24-364D22.5 Rpia Rpl17-ps5 Rpl30 Rpl35a Rps19 Scn3b Serpine2 Serpini1 Sez6l Sfrp4 Shisa3 Skint10 Slc29a1 Slc39a2 Slc43a2 Slc6a12 Slpi Smtn Sparcl1 Sphk1 Spink1 Spock2 Sprr2h
St3gal4 Stk10 Stom Stra6 Tacstd2 Tagln Tchh Tchhl1 Tgm2 Tmem150a Tmt1a Tnfrsf11b Tnfrsf1b Tnfrsf23 Tnxb Tpm2 Trabd2b Trip11 Tsc22d1 Ttll2 Ubb Unc93a2 Zbtb7c Zfp185 Zfp703

Study: GSE80623
